# BRD-K06765193_(E)-2-(1H-Benzoimidazol-2-yl)-3-(5-nitro-furan-2-yl)-acrylonitrile BRD-K06765193_VCAP_24.0_h_10.0_um

Organism: Homo sapiens
Source: Harmonizome dataset LINCS L1000 CMAP Signatures of Differentially Expressed Genes for Small Molecules
Set type: small molecule perturbation
Association: gene-small molecule associations by differential expression of gene following small molecule perturbation
Measurement: gene expression by L1000 assay

Increased expression (32):
XIST, PLK1, NQO1, 1060P11.3, CRABP2, CBR1, MSN, CD36, FABP4, MT1E, TXNRD1, LPXN, CLEC2B, CA2, RNASE1, TFPI, HMOX1, HTATIP2, PDIA3, SGK1, MT1F, FN1, CBR3, SCGB2A2, G6PD,
LRP10, BTG1, VAT1, AKR1B10, AZGP1, AKR1C2, PLIN2

Decreased expression (24):
- AUTS2 (activator of transcription and developmental regulator AUTS2)
- CD44 (CD44 molecule (IN blood group))
- DDX3Y (DEAD-box helicase 3 Y-linked)
- EIF1AY (eukaryotic translation initiation factor 1A Y-linked)
- FERMT1 (FERM domain containing kindlin 1)
- KCNMA1 (potassium calcium-activated channel subfamily M alpha 1)
- KDM5D (lysine demethylase 5D)
- KLK11 (kallikrein related peptidase 11)
- LAMA3 (laminin subunit alpha 3)
- LGR5 (leucine rich repeat containing G protein-coupled receptor 5)
- LOXL1 (lysyl oxidase like 1)
- MCM6 (minichromosome maintenance complex component 6)
- MET (MET proto-oncogene, receptor tyrosine kinase)
- MMP12 (matrix metallopeptidase 12)
- MYC (MYC proto-oncogene, bHLH transcription factor)
- MYO5C (myosin VC)
- OXCT1 (3-oxoacid CoA-transferase 1)
- PCNA (proliferating cell nuclear antigen)
- PCP4 (Purkinje cell protein 4)
- PLCB4 (phospholipase C beta 4)
- ST7 (suppression of tumorigenicity 7)
- TARBP1 (tRNA guanosine 2 -O-methyltransferase TARBP1)
- TRIM29 (tripartite motif containing 29)
- TSPAN8 (tetraspanin 8)
